Organism: Homo sapiens
Source: Harmonizome dataset LINCS L1000 CMAP CRISPR Knockout Consensus Signatures
Set type: gene perturbation
Association: gene-gene associations by differential expression of gene A following perturbation of gene B
Measurement: gene expression by L1000 assay

Increased expression (250):
XIC, ZDHHC6, OXA1L, COQ8A, SNAP25, CEMIP, ADD3, XPO7, MT1E, DKK1, PADI2, CXCL8, CEACAM6, RARRES1, CDH1, ATP1A2, FABP7, PHLDA1, LGALS3BP, LCN2, BMP4, NFIB, LSM5, GGCT, CNTN1,
ABLIM1, MTUS1, CELF2, ACTA2, ARID4A, FERMT1, ATP10B, PNMA2, FGF1, PSIP1, UBAP2, CXCL2, MAOB, RRAGD, SLC12A2, MAL, GPRC5A, PLS3, GPX2, NAV2, SPRED2, FUT8, TSPAN8, IGFBP4, CXCL12,
ALCAM, DDX42, IL2RG, ELOVL2, SFRP1, AREG, CXCL5, MYBPC1, CDH3, MT1HL1, OGA, FAM107A, SRPX, ALDH1A3, AKAP12, ZBTB18, IGBP1, SFRP4, MT1X, RNF167, BLM, CAPN3, AOC1, IPO7, IMPDH2,
TMEM176A, ABHD2, DPEP1, CXCL1, RPIA, SMC1A, RNASET2, DHRS2, TIMM9, TUBB2B, RPS17, KCNJ16, PLAT, PITX3, IGF1, OLFML3, SLC16A2, LAMC2, SORD, SNX7, PDE4B, SPRY2, SMCO4, FAM111A, RASSF2,
PAK1, FCGBP, RTCA, CTSE, GALNT10, SELL, BEX1, TJP2, SRSF1, GNAQ, AK4, NFAT5, ANK2, CEP15, XPNPEP1, MT1H, FAR2, EPRS1, KLK10, NT5C2, PCYOX1L, ERAP2, CEBPD, CFI, TBC1D4,
CRELD2, LRP4, BRCA1, CYB5B, RPS27L, PELI1, MARCKS, TGFBR2, SPTBN1, SHCBP1, ENDOD1, IRS2, CLNS1A, ACP1, JPT2, RCBTB2, RHOB, GDF15, GLDC, GSTP1, KDM6A, NFATC3, IRS1, MT2A, ISLR,
MKI67, EIF5A, SERPINA3, MYB, TCN1, PLSCR4, B4GALT6, ACSL5, NAP1L1, DYNC1LI2, CEACAM5, ZNF106, TARBP1, IL6ST, C7, SPINT2, PLGRKT, PLN, CRYBG3, TGFB2, GYPC, SCD, AOPEP, SERPINA1, OGN,
ACP6, AKR1B10, TESC, APOD, NOX1, GPA33, KRT81, SMU1, CXCL3, CD93, DIAPH2, NPC2, ICAM2, EAF2, HLA-F-AS1, TTC19, UBE2H, COX15, HSPH1, LTA4H, GFPT2, MYH10, KLK6, NRN1, GALNT12,
XBP1, DNAJA1, HMGCS1, PRPF4, MKNK2, FA2H, ARHGDIB, IFI6, TOMM20, VNN2, RRM1, PUDP, STEAP1, DDAH1, APEX1, DET1, BPIFA1, SNHG32, S100P, POLR1D, PCLAF, SLC15A2, RPL36, PRKCQ, LPXN,
SYNE2, PDZD8, MELK, ARHGAP26, DPH5, IKBKE, IFRD1, ADH5, JPT1, S100A7, ALG8, EIF3D, PODXL, SPARCL1, EDNRB, SPOCK2, PLPBP, SLC6A14, LAPTM5, MX1, CCND2, NPHS2, IER3, CASP2, CAST

Decreased expression (249):
RPS4Y1, MAP7, SYNGR3, KDM5D, SLC6A8, GNAS, EIF1AY, CXCL9, TGFB1, ADAMDEC1, PCK1, CXCL10, HOXB2, GNG11, SST, CPM, NEFH, DDX3Y, TSPAN13, CA2, AZGP1, PRAME, GRB14, MECOM, CCN3,
FZD2, GRIA2, PHACTR2, ARNT2, LUM, FTH1, TMEM158, GREM1, SNCA, CD40, NXN, AMDHD2, GSTT1, SLC38A1, BTBD3, PRSS21, PERP, PMP22, CHN1, BRD4, MEST, HCRT, CHKB, CLU, PRKCZ,
SELENOP, CD36, S100A8, AKAP8, TPD52L1, TMSB15A, DNAJA3, SDF4, PDE2A, GATA3, PIK3CA, L1CAM, AHNAK2, NIT1, TENT4A, LOX, SERPINF1, IDO1, ARG2, OAZ3, MAGEA3, WTAP, CKAP4, OBSL1, PDCD6,
MMP9, SSBP2, SERPINI1, NPY1R, BAD, NPTX2, CGA, DSE, TYMP, PGRMC2, PNMA1, TMEM45A, FABP4, TCIM, PDGFC, NOTCH1, CSAD, HSPB8, DEGS1, FAM13A, SLC14A1, PLCB1, CTSC, CCL8, CPB1,
TBC1D9, CLEC3B, UCP2, SOX11, AMIGO2, PRDX2, GUCY1A1, FGFR2, SYCP2, CLCA2, SLCO4A1, PLD3, SCGB2A1, GSTA1, LTBP4, SOD2, DSP, CADM1, SUB1, REEP1, VARS1, AHR, CAMSAP2, KCNK3, COL3A1,
INPP5A, MIR22HG, CHST1, SH3BGRL, HBD, NKX3-1, RND3, GRB7, S100A4, HSD17B2, CCNE1, KIF5B, CCL5, SLC38A2, EGLN3, SMAD7, PARVB, SLC3A1, EHBP1L1, SDHA, TMPRSS4, FOXG1, LOXL1, PDPK1, CYP1B1,
BSG, FGG, SLC26A2, PSCA, RTN1, CLIC2, RAI2, TGFBI, CCDC92, COXFA4L2, TNNT1, FOXD1, LIMCH1, SDC2, NNMT, ORC1, TMEM134, PLA2G4A, DLX2, CCL2, SRI, HEBP2, PIAS3, GAL, CHGA,
MMP2, CFH, WFDC1, TWF1, PLA2G7, GNA11, IL10RA, HOXC6, ZNF395, H1-2, FZD5, PPP1R2, IL7R, PI4KA, TOX3, AKT1, MAEA, RAD23A, USP9Y, PLAGL1, SKIC2, RABEP2, DCN, HOXC10, TFPI,
EML3, NDN, TCF4, SMARCD3, APOA1, EMP3, S100A9, VEGFB, DLK1, SPP1, POLR2D, LAMA5, CCNA1, SIX2, WDR7, STXBP2, CDC34, MRPL12, TMEM165, OSBPL10, KLRK1, CHAC1, CPS1, SNX10, FGFR3,
CUL1, KRT6A, KLRF1, LRP5, PRSS8, CCL19, CASP8, ADIPOQ, TSPAN12, CRIP1, CDK2AP1, PLTP, IMPA2, NMU, TTTY15, GNLY, B4GALT3, CERK, PIR, CELSR1, MPZL2, FGB, PPL, SCGB1D2

Set: NSD3
Link: https://ncbi.nlm.nih.gov/gene/54904
